LPHN1 knockdown 96h HA1E
Homo sapiens, Enrichr library L1000 Kinase and GPCR Perturbations

Set type: genes differentially expressed after knockdown, knockout, mutation or overexpression of the named gene
Resource: https://clue.io/

Up-regulated or higher (300):
IFT88, NCAPH2, GNB5, ZNF768, ERVMER34-1, ARMH3, IFNA2, TPT1, ZC3H11A, TBC1D5, NEMP1, CCDC85B, RINT1, SH2D3C, SNRNP35, TTC38, PIK3CG, TMEM39A, UST, TNFSF11, SUPT7L, PNLIP, NCDN, SLC16A8, ZNF783,
MRM1, SETBP1, OR3A2, CEP295, DIRAS3, WDR25, CLXN, MARCHF5, C17orf75, GNB2, DGCR6L, TCP10L, CHAF1A, PPP1R12A, HP1BP3, ZSWIM1, GADD45GIP1, CA5A, INE1, CUL9, SCARF1, ZMYM1, SMIM14, N4BP1, WDTC1,
RNASEL, KLHL11, NINJ1, TRPC3, ZBED4, TIAL1, ZNF227, ZMYND10, ACTA2, SHANK1, SLC43A3, PA2G4, PRPF8, RAPSN, RPS3A, HLA-DPB1, KLRD1, TLE6, CCR1, SLC26A1, SDHAP1, PDGFA, RIOK2, CELSR3, LILRB2,
STIM1, PDCD6, PPP1R3D, NUMA1, C22orf31, C3orf18, TREH, LILRB1, ARNT, FOXD2, PPP2CB, LARP1, RPL34, HSD17B8, TSKS, RAB40A, DHX34, MFAP1, MYO15A, YARS1, TESPA1, RTN2, MAP4K5, RPS24, SACK1E,
ANKMY1, MRPL16, DCAF7, SOS2, TTC31, VAV3, WIPI1, NR5A1, ARSL, AGAP2, TEX41, FAM110B, L3MBTL1, TTLL1, CCDC87, MPP2, TNFSF18, GPR31, ZNF778, MIPEP, ACACB, NR2C2, EXOSC5, HMG20A, CRYBA4,
IL21R, SHH, NBR2, RALGPS1, EBLN2, EDN2, MRTFA, IRAK4, ALKBH4, HAGH, YJU2B, HOXA7, GATC, MRPL57, CXCR1, PPRC1, TOR1B, RFXAP, MDM4, CNOT8, LPCAT4, FBXL8, SEC24D, ONECUT2, FUZ,
STAT5A, LHFPL6, KRTAP1-1, ZNF205, FAM76A, DHX58, CEP152, CR2, ZMAT5, SLC24A1, GSPT1, LRPPRC, PSMB8, ATP8B1, CAT, CASP9, IKZF2, ZNF688, IST1, TMA16, IL18BP, CFAP46, LRRC32, PRKACB, GVINP1,
RPL9, ERBB3, MED9, H2BC15, APOBR, MTF1, TNIP3, ROBO4, PIK3R3, EWSR1, LINC00472, PDE4DIP, DPP3, SLC28A1, RBM22, CALM2, GNB1L, CYRIB, RHOC, STK17B, TERT, GOLGA8H, ROPN1B, BRD7, MAPK4,
KCTD13, PRLH, CDK5R2, SMARCC1, KAZN, S1PR2, SMAD5, CBARP, JAG2, LZTFL1, PGS1, SYN2, TMPRSS6, ZNF518A, RPL27, RAX, C2orf42, MFF, SIX2, EFCAB11, ANGPT1, HMGN3, CCDC22, TMEM53, FSCN2,
SCAI, ZCCHC2, KCNG2, KHDRBS1, SIGLEC8, B9D2, FNDC11, THAP7, AIM2, NOCT, CYTIP, MYL10, GALR2, TNS2, RCC1L, MILR1, DLG3, MYB, CARM1, ACTL7A, STAT3, GRK1, ZKSCAN5, DNAJC12, ZNF446,
CXXC4, TSR1, PWP2, KANK3, CLIC2, GPR68, TCP11L1, CREBZF, CCT8L2, CRACDL, CACNA1B, ZNF34, ATXN3, UFL1, PRUNE1, THAP3, SBNO1, CEP131, AKAP8, FICD, CLPX, SLA, TTLL5, DOC2A, LOC100131510,
C10orf88, SMAD6, LY6G6E, TUBA1B, XRCC4, AGO1, DOK1, HOXA2, SLC1A5, MKRN7P, FOXD3, HNRNPUL1, CD226, SPAST, PMPCB, GRIN2B, POU3F4, CNTN2, ITGAL, TBK1, SLCO1A2, FPGT, SDHA, ACTMAP, INPP5K

Down-regulated or lower (300):
AAAS AADAC ABCD4 ABHD5 ACADL ACP6 ACRV1 AGRN ALDOAP2 ALOXE3 AMELY AMIGO2 ANXA2 ANXA2P3 ARHGAP1 ARSA ART1 ATG10 ATP2B4 ATP8B2 BCAN BHLHE41 BMP1 BMPR1B BORCS8
BTN2A3P C13ORF41 CACNA1S CACNG1 CAMKMT CAPN5 CAPNS1 CARD10 CBL CBX7 CCN1 CCN2 CCT5 CD177 CD1C CD44 CDK13 CDS1 CIB2 CLCF1 CLEC4E CNGB3 COPS6 COX4I1 CRYGA
CSDC2 CSF1R CYLC1 DAG1 DBI DBN1 DDX23 DEFA6 DENND5B DESI2 DHRS9 DIAPH1 DLK2 DNAJC22 DNAJC6 DPEP3 DPH5 DRAM1 DST DUSP3 DVL1 DYNC1H1 ELAVL4 ENOPH1 EPHA2
EYA3 EZR FAABTP FAM66D FAN1 FETUB FEV FGF5 FKBP1A FLJ11710 FMO6P FN1 FOCAD FUT9 FYCO1 GABARAPL3 GABRG3 GAGE1 GJA1 GLP1R GNAT2 GPATCH4 GPER1 GPR161 GRIA1
GRK2 GRM5 GRWD1 GSTM2 GTF2A2 H3-4 HAUS5 HECA HGF HLA-DRB6 HNF4G HTR1B HYAL4 ICAM5 IFNA6 IFNA7 IGH IGHG1 INTS6 ITFG1 ITGA6 ITGA9 ITGB3 KCNA6 KCNMA1
KDM8 KIAA0040 KIAA0485 KIF5A KIFC3 KNL1 KRT8 LAMA5 LANCL2 LARP6 LCE2B LCT LILRA1 LIMD2 LINC00574 LINC01565 LOC100507630 LOC440434 LONRF3 LORICRIN LYZL6 MAB21L4 MAST2 MBD1 MBOAT7
MFSD1 MINPP1 MNX1 MOSPD1 MSR1 MTMR1 MYOG NABP1 NCAPH NCOA3 NCR2 NDRG3 NDUFA9 NECAP1 NEFH NENF NF2 NHEJ1 NIN NLRP1 NMI NOC3L NOP14-AS1 NOP2 NOVA2
NPR2 NPTX1 NRG2 NSD3 NUP153 NUSAP1 NXN OCM2 ODF1 OPHN1 OR12D2 OR1D2 OR1F1 OR52A1 OR5I1 OSBPL2 PAK2 PAX9 PCBP3 PELO PERP PFDN1 PHLPP2 PIGQ PKMYT1
PKNOX2 PLA2G3 PLAAT1 PLCL2 PLEKHM1 PLXNA1 PNPLA3 POLR3F POU6F1 PPP1R2 PPT2 PRDM5 PSEN2 PSMA2 PSMD1 PSME3 PTCD1 PTPRJ PYGO1 QTMAN R3HDM4 RAB27A RAMP2 REEP2 RFPL2
RFPL3 RGR RHOF RNF208 RNF40 ROM1 RPL6 RPLP2 SCGB1D2 SEMA4A SEMA4F SH3BGRL3 SH3TC2 SIRPB1 SIRT2 SIRT6 SIX5 SLC10A3 SLC12A7 SLC35F6 SLC49A3 SLC5A4 SMAD9 SMPD1 SPP2
SPTBN5 SRC SRPK1 SST ST8SIA2 STMN3 STRA6 STUM STX4 SULT2B1 SYNGR1 TAL1 TAPBPL TBC1D29P TBX3 TMEM121 TMPRSS11D TMSB15A TNKS TP53AIP1 TP53BP1 TPM2 TPRKB TRAV8-3 TRIM10
TRMO TUB TUBB1 TYW2 ULBP1 URGCP USP15 USP3 USP49 VDAC1 VPS13A VPS39 VPS41 VSX1 WDR33 WDR4 WRNIP1 YIF1B ZMAT4 ZNF384 ZNF506 ZNF552 ZSCAN16 ZWINT ZYX
